Organism: Mus musculus
Source: Enrichr library RNAseq Automatic GEO Signatures Mouse
Set type: genes differentially expressed between conditions of a GEO RNA-seq study

Up-regulated or higher (250):
Abca8b, Abhd13, Acsl3, Acvr1, Acvr1c, Acvr2a, Adra2c, AI593442, Alg11, Amigo3, Angptl1, Ank3, Ano3, Apc, Apobec3, Aqp4, Arhgap32, Atp11b, Atp2b4, Atp6v0a4, BC002163, BC023829, Bmpr1a, Bmpr2, Bpnt2,
Ca15, Cacna1g, Cacng2, Ccn1, Cd164, Cep85, Chd9, Chga, Chrna1, Chsy1, Cldn12, Cln8, Cnbd2, Col2a1, Csrnp1, Cyp2j9, Cyp2u1, Cyp4f15, Cyp51, D7Ertd443e, Dennd2c, Dido1, Dipk2a, Dmp1, Dnajb14,
Dusp1, Dusp5, Dusp6, Dzip1, Ece1, Egfr, Egr1, Egr2, Egr4, Elovl2, Emsy, Entpd7, Ephb1, Errfi1, Esf1, F3, Fam20b, Fam43b, Fjx1, Flrt2, Fos, Fosb, Fosl2, Foxred2, Frrs1l,
Fut9, Gabra3, Gabrb1, Gal, Galnt13, Gemin4, Gm10221, Gm10273, Gm10654, Gm11953, Gm12033, Gm12346, Gm12663, Gm13302, Gm15280, Gm15772, Gm16470, Gm2163, GM21750, GM21967, Gm28035, Gm38317, Gm43302, Gm43941, Gm5776,
Gm7336, Gm9892, Golt1b, Gpr161, Gpr3, Gprasp1, Grin2a, Grin2c, Hbq1a, Hivep1, Hivep3, Ids, Igfbp5, Ikbip, Il17ra, Ina, Insig1, Itih3, Jade3, Junb, Kcnh7, Kcnn2, Kcnq3, Klf10, Kremen1,
Lamtor3l, Lbr, Lpgat1, Lrp6, Lrrc40, Lrrc55, Lrrc7, Lrrc8b, Macf1, Mal2, Map1a, Mfap3, Mfap3l, Mgat4a, Mical1, Mical2, Miga1, Mllt6, Nav2, Ndst3, Nefh, Nog, Arc, Notch1, Npas4,
Nptx2, Npy5r, Nr4a1, Nr4a2, Ntm, Nucb2, Olfm1, Osbpl3, P2ry6, P4ha1, Panx2, Pcdh8, Pcdha4, Pcsk5, Pdzd2, Pdzd8, Per1, Pgrmc1, Pgrmc2, Phip, Pigm, Plppr5, Podxl2, Ppp1r15b, Pter,
Ptprz1, Pttg1ip, Pvr, Rasl10b, Rev3l, Rgma, Rnf24, RP24-560O24.2, Rpl3-ps1, Rps18-ps6, Rps3a2, Rrbp1, S1pr3, Samd8, Scara3, Scg3, Sec61a1, Sec63, Sema4a, Serinc2, Serpinf2, Sgk1, Sh2d1a, Shank1, Sik1,
Slc16a7, Slc18a2, Slc1a2, Slc35a3, Slc38a1, Slc38a2, Slc38a6, Slc66a1, Slco5a1, Snx13, Snx25, Soat1, Sppl2a, Spry4, Ssr3, Sstr2, Suco, Sult6b2, Tfpi, Tiparp, Tjp1, Tlr3, Tmed5, Tmeff1, Tmem184c,
Tmem47, Tmtc3, Tnc, Tnfrsf13c, Tprn, Tram1, Trank1, Trib1, Trib2, Tril, Tspan5, Ttyh1, Vipr1, Vkorc1l1, Vopp1, Xpr1, Xylt1, Zdbf2, Zdhhc18, Zdhhc2, Zdhhc20, Zdhhc21, Zdhhc3, Zdhhc5, Znrf3

Down-regulated or lower (250):
Pecam1 mt-Nd4l Echdc3 Ptgr2 Gm20547 Mylk3 Galk1 Cimip2a Ajuba Bmp6 Ppfibp1 Mid1-ps1 Cnksr3 Stard8 Rdm1 Apba2 Tex52 Amz1 Traf7 Gstt2 Nudt1 Slc22a6 Samsn1 H2bc12 Gm20708
Rrp15 Plekho2 Aifm3 BC026585 Tspo Atp4a Etnppl Cyp26a1 Gm12715 Trim30a Fgd5 Slc6a20a Cops6 Acaa2 Atp6-ps Drc7 Ckm Aspa Irag1 Slc25a18 Spata18 Skap1 Slco1a4 Nhlh1 Col15a1
Csrp1 Lhx1 Hoga1 Nipal4 Septin10 Cald1 GM26602 Sln Cd74 Pgm5 Faf1 Rnf146 Idh2 Fa2h Wdsub1 Arhgap36 Ngb Dnai2 Ccdc88a H4c9 Ppcs Sla Gm10284 Gm14150 Isl1
Prdx6 Nt5dc2 Anxa5 Arhgdib Acta2 CR974586.6 Casp6 Rsph4a Babam1 P2rx1 Pax2 Ift57 Sertm1 Map2k5 Fgd1 Zfp574 Gm7367 Ankrd6 Trpv4 Spag16 Smox Ptgds Slc25a30 mt-Nd5 Gm14046
Slc25a13 Dnaaf5 Gm5148 Fscn2 Ebf2 Foxo1 Tbx18 Hal Hmgcl Entpd1 Wdr97 St18 Rtl9 Aldh1a1 Ndrg2 Mlf1 Trappc2b Gm7334 Gm3005 Slc13a4 Mtrr Igfbpl1 AK157302 Psenen-ps Gck
Apod Rpl10a Gm15542 Vwa5b1 Dcakd 2610005L07Rik Cimip2c D16Ertd472e Tnip2 Bbox1 Cd36 Nxn Zfp775 Cpne2 Igf2 Spidr H1f2 Clspn Sntb1 Rab7b Gvin2 Lancl3 Pm20d2 Ahsa1 Arrdc4
Cbr2 Rab33a Mettl18 Cfap184 AW551984 Il20rb Pgam2 Gm1604a Cldn14 Ect2 Hmgn2-ps Gm8707 Lrrc46 Cldn11 Decr1 Npepl1 Tent2-ps1 Sugct Ccl21d mt-Co3 Fbp1 Tgtp1 Mtrnr2l7 Slc25a17 Zic1
Axin2 Itgad Tuba1c Dcps Six5 Serpina3g Eif2b2 Pttg1 C1qtnf1 Nudt14 Sox18 Puf60 Aldh1a2 Vgll3 9930012K11Rik Vta1 Gm11185 Anks4b Rfx2 Samd3 Aldoc Psat1 Hs3st3a1 Zmynd12 Col1a2
Vps36 Dhrs4 Dcxr Fem1al Atp6v0c-ps2 Klhdc3 Gstt1 Ddc Adrb3 Rab36 Glp2r Sapcd2 Hacl1 Lrrc78 Hmga1b Vps26c Hmgcs2 Gstp2 Mapk3 Plscr1 Macrod1 Sfxn5 Adk Gm15446 Iqcg
Aldh3b1 Lzts3 CH25-588N10.2 Bag2 Mmp19 Prmt1 Pctp Pnp Sp2 Cdc42ep4 Dlk1 Llgl1 Ranbp3l Accs Anln Mettl22 Nphp1 Isoc1 Tmem102 Ifitm2 Gm8349 mt-Nd2 Lrrc61 Hpgd Dynlt1a

Gene list: Stress Reactivity Ca3 Adulthood GSE131972 3
Study: GSE131972
